WH-4-025
Homo sapiens, Enrichr library LINCS L1000 Chem Pert Consensus Sigs

Set type: genes differentially expressed after treatment with a drug or compound
Resource: https://maayanlab.cloud/sigcom-lincs/#/Download

Up-regulated or higher (245):
A2M, ABHD14A, ABLIM1, ACACA, ACLY, ACOX2, ACP6, ACSL1, ADAMDEC1, ADGRL1, AGR2, AIM2, AKR1B10, AKR1C3, ALDH1A1, ALDH3A2, ANKRD10, ANP32A, APOD, ARL6IP5, ASB13, ASPH, ATP1A1, ATXN1, B4GALT5,
B4GAT1, BCAT2, BCR, BEX3, BHLHE40, BSG, BST2, C1QA, C1QB, C1R, CA12, CA2, CBX6, CCL20, CCR1, CD14, CD163, CD164, CDC25B, CEACAM1, CEACAM5, CEACAM6, CEACAM7, CHI3L1, CHST15,
CHST2, CIAO3, CKAP4, CLCA2, COPB2, CP, CRABP2, CRYM, CTSD, CTSH, CTSK, CXCL10, DBP, DDIT4, DEAF1, DEXI, DGLUCY, DHCR7, DLD, DMXL2, DNM1, DPYD, DUSP4, EBP, EDEM3,
EIF4G1, EMILIN1, ENAH, ENO2, EPHX1, F12, FADS2, FAM117A, FBXW2, FCGBP, FDPS, FEM1B, FXYD3, G6PD, GANAB, GAS1, GCNT3, GIMAP4, GLG1, GLUL, GOLM1, GRB14, GSR, HMG20B, HMGCR,
HMGCS1, HOXA5, HPGD, HPN, IDH1, IDH2, IFI44, IFI44L, IGFBP2, IGFBP5, IGSF3, IKBKE, IMP3, IMPA2, INTS8, ITPR1, JADE2, KANK2, KDELR1, KLK11, KLK12, KLK13, LAD1, LCP2, LDLR,
LGALS3BP, LPCAT1, LRIG1, LRP5, LSS, LTB, LTBP3, LY6D, LY6E, LYN, MAFB, MAN1C1, MATN2, MAVS, MCM3, MEIS2, MERTK, MGP, MID1IP1, MLEC, MMP12, MMP7, MPZL2, MSL1, MTUS1,
MUC5B, MX2, MYO5C, NACC2, NCKAP1L, NDUFS6, NFIL3, NFKBIA, NPDC1, NQO1, NR2F2, NR2F6, NUCKS1, NUPR1, OAS3, OXA1L, PAEP, PBX1, PCOLCE, PDE4B, PDZK1IP1, PFKM, PGAM1, PGD, PHGDH,
PI3, PIK3C2B, PIP4K2B, PITPNC1, PITX1, PKM, PLCB1, PLPP3, PRDX2, PRUNE1, RAC2, RAP1GAP, RBM47, RESF1, RGL1, RNF130, RRAGD, RRS1, RXRA, S100A14, S100A7, S100A8, S100A9, SCD, SCG2,
SDC1, SELENBP1, SEPHS2, SERPINB3, SERPINB4, SLC29A2, SLC2A5, SMAD1, SMARCD2, SNTB2, SOBP, SOD2, SPINK2, SPON1, SPRR1B, SREBF1, SREBF2, SRSF1, SSBP2, ST3GAL5, ST6GAL1, STAB1, SULT1C2, TARBP1, TDO2,
TFEC, TFF1, THAP11, THEMIS2, TKT, TMEM97, TMPRSS4, TNFRSF1A, TNIK, TOR1A, TPD52L1, TSC22D3, TSKU, TSPAN8, UBR5, WDR6, ZDHHC6, ZFHX4, ZMIZ1, ZNF91

Down-regulated or lower (243):
EAPP, NR4A1, GALNT3, TPPP3, RBP1, CDH2, DHRS2, LMCD1, GPN1, DDIT3, G0S2, GADD45A, MYBL1, ASAP2, MYLK, VEGFC, DNAJB2, ASNS, STK38L, EDN1, IL6, F3, MOSPD1, TPM1, NUAK1,
MMADHC, PLAAT3, GLIPR1, PTGER4, COXFA4, SIK1, SRGN, ACTA2, CD44, PGRMC2, STC2, CFD, CCN2, EFEMP1, FHL2, GGH, KLF6, RPS4Y1, TSPAN13, CADM1, PPP1R15A, CSGALNACT2, OLR1, EFHD1, P3H2,
FST, ITGBL1, DNAJC6, SNAPC1, RBP4, MNAT1, CYB5R2, PTER, TUBB6, COMMD8, UFM1, PTS, KDM5D, MT1F, DDAH1, MT1G, BUD31, GADD45B, CTSV, LGALS1, MICB, SLC39A14, HBB, HSPA8, LOXL2,
PDGFC, RPS27L, ANXA1, GLS, CCDC90B, SPOCK1, CKS2, WIF1, BAG3, UAP1, CDH13, INHBA, CDC42EP3, SPARC, HSPH1, ARHGAP29, KRT19, VAMP8, ADIRF, FAS, IFT25, GOLT1B, TGIF1, MYOF, MSLN,
RPA3, CSRP2, AKAP12, TTLL7, RAB32, GPM6B, FEZ1, DAAM1, UBE2B, TEK, FSTL1, LAMP5, ZNF165, SCUBE2, SERPINI1, ACKR1, ANXA3, SGK1, MT1HL1, PMAIP1, TOX, SLC25A14, ACOT9, CHIC2, SMS,
ALCAM, SNAP23, TUFT1, BDNF, TAGLN, FERMT2, TNFRSF11B, TFPI2, CHAC1, NEDD9, BANK1, THBS1, CTNNAL1, SERPINB8, HSPA2, SLC38A2, FABP4, SEMA3C, ATF3, KRT5, MAMLD1, JPT1, SAMD4A, DPYSL3, F2RL1,
TMSB15A, MT1X, LYZ, UFD1, PAWR, MYL12B, SH3YL1, S100A10, MT2A, RAB11FIP1, AOX1, SERPINB7, DKK1, TUBA1A, STYXL1, TXNDC9, DKK3, NAV3, RRAS2, TM4SF1, KRT23, HSPA1A, FILIP1L, DNAJB4, CCN1,
MYL9, SH3BGR, FKBP1B, GNAS, IL33R, VAV3, AQP1, SYNGR3, AGTR1, TMEM47, CXCL2, GAS6, PAQR3, MICAL2, ACOT7, KRT18, PLK2, MXRA7, NRIP3, CDKN2A, DLC1, MCAM, ACTG2, NNMT, ODC1,
RCAN1, DMTF1, AMIGO2, COMP, MT1E, CRIP1, AMOTL2, HERPUD1, BUD23, LY86, TGFBI, PXDC1, CAV2, JUN, CRIM1, P4HA1, RTN1, MAP1LC3B, SMURF2, FOSB, OSER1, EIF1AY, BTG3, LBH, RGS4,
ANXA5, MT1M, SERPINE1, MT1H, ZNF586, AIMP2, PHACTR2, DNAJC15, LTBP2, ADRB2, PTX3, WWC2, CDKN1A, CTH, CRYAB, HSPA6, AXL, OXTR
